Gene list: Differentially Expressed Genes In HD Vs Control GSE79666
Species: Mus musculus
Database: Enrichr library HDSigDB Mouse 2021
Study: GSE79666
Set type: gene signatures collected for Huntington's disease research
Resource: https://www.hdinhd.org/

Genes (888):
Aadac, Aadacl2, Aadacl4fm1, Abca1, Abcb5, Abcc12, Ablim3, Acaca, Acod1, Acp2, Acp4, Acsm4, Actbl2, Actn2, Actrt2, Adam11, Adam19, Adam7, Adamts2, Adamts8, Adgrb2, Adgrg4, Adh7, Adig, Adipoq,
Adra1d, Agbl4, Agxt, Ahsp, Akap4, Akr1b7, Akr1d1, Alpi, Amhr2, Ankmy2, Ankrd60, Ano10, Anp32a, Anxa2, Aoc1l1, Ap2b1, Ap2m1, Apeh, Apela, Apoa2, Apoa5, Apobec2, Apobec4, Apoc4, Apof,
App, Aqp7, Arhgef2, Arl14epl, Arr3, Ascl4, Asic5, Atl1, Atoh8, Atp2c2, Atp4b, Atp6v0d2, Atxn3, Awat1, Awat2, B3galt2, Bag3, Barhl1, Barx1, Bcl2, Bcl6, Becn2, Bfsp2, Bhlhe23, Blk,
Bloc1s5, Boll, Bpifb1, Bpifb2, Bpifb4, Brd2, Btg4, C8a, C9, Cabp5, Cacng3, Cage1, Calca, Calhm4, Calm2, Calm3, Calml4, Calr3, Camk4, Camkk2, Camp, Casp14, Casr, Catsper4, Catsperd,
Cav3, Cbx6, Ccdc182, Ccdc187, Ccdc27, Ccdc63, Ccdc83, Ccl19, Ccl20, Ccn4, Ccna1, Ccna2, Ccr3, Ccr4, Cd14, Cd177, Cd207, Cd300ld4, Cd300lf, Cd3g, Cd5l, Cd6, Cd80, Cda, Cdca5,
Cdh16, Cdh17, Cdh22, Cdh24, Cdhr4, Ceacam19, Ceacam2, Ceacam20, Cebpb, Cebpd, Cela2a, Cenpn, Cer1, Cga, Chat, Chgb, Chmp3, Chrm1, Chrna10, Chrnb4, Cib4, Cilp, Cimap1b, Cinp, Cldn14,
Cldn17, Clec1b, Clec4e, Clec5a, Clip3, Clrn1, Clstn1, Cma1, Cmpk2, Col23a1, Col26a1, Comp, Copg1, Coro2a, Cp, Cpa3, Cpa6, Cplx4, Cpn1, Cpn2, Cpne5, Cr1l, Crct1, Creb3l1, Crhr1,
Crisp1, Crisp2, Crisp4, Crlf2, Crocc2, Crybg2, Crygb, Crym, Csrp3, Cst6, Ctrb1, Ctsg, Cuzd1, Cxcl5, Cxcl9, Cxcr3, Dazl, Dcaf11, Dcaf12l1, Dcaf12l2, Dcdc2c, Dctn1, Ddit4, Ddn, Ddost,
Ddx60, Defa31, Defb1, Dennd10, Depp1, Des, Dgkz, Dhdds, Dhx37, Dhx58, Dio3, Dmrtc2, Dnmt3l, Dntt, Doc2a, Dok2, Dph2, Dppa2, Dpysl4, Drc2, Duoxa2, Dusp2, Dydc1, Dynap, Dync1i1,
E2f1, Ecscr, Edn1, Edn2, Efcab3, Efcab9, Egfr, Egr3, Eldr, En1, Enpp6, Ensa, Enthd1, Entpd2, Epdr1, Epha1, Eps8l3, Epsti1, Eqtn, Esyt1, Evi5l, F2, Fabp3, Fam110d, Fam149a,
Fam181a, Fam181b, Fam219a, Fam25a, Fam50b, Fbxl16, Fbxl2, Fbxo47, Fcrl5, Fdps, Fgf13, Fgf23, Fgf3, Fgf6, Fkbp5, Fkbp6, Flot2, Fmr1nb, Foxd1, Foxi1, Foxi2, Foxj1, Fstl4, Gabre, Gabrp,
Gabrr3, Galnt2, Galntl6, Ganab, Gap43, Gast, Gata4, Gbx1, Gcg, Gcm2, Gdf2, Gfap, Gfi1b, Gip, Gja8, Glce, Gli1, Gli2, Glod5, Glt6d1, Glyat, Gm5414, Gmcl1, Gnat2, Gnat3,
Gnrh1, Gpr101, Gpr174, Gpr18, Gpr4, Gpr87, Gprc6a, Gpx6, Grifin, Gripap1, Grm8, Gsc, Gsc2, Gsdma2, Gsg1l2, Gsta13, Gstt4, Gsx1, Gtsf1l, Guca2a, Guca2b, Gucy1b2, Gucy2f, Gys2, H2ab2,
H2ac12, H2ac21, H2ac22, H2ac23, H2ac4, H2ap, H2bc1, H2bw2, H3c13, H3c15, Hand1, Hdlbp, Helt, Hephl1, Herc6, Hes2, Hes3, Hif3a, Hipk4, Hmgcr, Hottip, Hoxa4, Hoxa9, Hoxb13, Hoxb2,
Hoxb5, Hoxb6, Hoxc11, Hoxc13, Hoxd13, Hoxd8, Hr, Hs3st3a1, Hs3st3b1, Hsd11b2, Hsf2bp, Htr6, Hus1b, Hymai, Iapp, Icos, Idi1-ps1, Ido1, Ido2, Ifi44, Ifi44l, Ifih1, Ifit1bl1, Ifit2, Ifit3,
Ifna14, Ifng, Ifnk, Ifnl2, Igll1, Il17f, Il2, Il20, Il22, Il22ra1, Il24, Il2ra, Il36b, Il36rn, Il4, Il9, Immt, Ipo11, Itfg1, Itgad, Itgb4, Itln1, Ivl, Izumo1r, Izumo2,
Kcna10, Kcne4, Kcnj12, Kcnk1, Kcnu1, Kdm4d, Kera, Kif2b, Kif2c, Kir3dl1, Klf10, Klf14, Klf15, Klk13, Klk15, Klk1b3, Kpna7, Krt13, Krt14, Krt16, Krt2, Krt24, Krt28, Krt32, Krt33a,
Krt35, Krt40, Krt71, Krt73, Krt74, Krt75, Krt76, Krt77, Krt79, Krtap1-4, Krtap10-30, Krtap10-4, Krtap3-2, Krtap5-5, Krtap7-1, Krtap8-1, Krtap9-21, Lamc3, Large1, Ldhc, Leap2, Lenep, Lep, Lgals7, Lgsn,
Lhx1, Lhx5, Lhx8, Lim2, Lingo1, Lipn, Lmx1b, Lpo, Lrg1, Lrrc15, Lrrc18, Lrrc31, Lrrc3c, Lrrc8e, Lrtm2, Lsmem1, Lta, Lum, Ly6g6e, Lynx1, Lyzl1, Mageb4, Maged1, Mapk8ip3, Marchf10,
Marchf3, Mastl, Mbd3l2, Mc3r, Mcoln1, Mdfic2, Me3, Meox1, Mfsd6, Mfsd6l, Mia2, Mir1249, Mir181c, Mir181d, Mir199b, Mir205hg, Mir324, Mir670hg, Mknk2, Mmp12, Mmp13, Mogat2, Morn3, Mos, Mpped2,
Mrc2, Mrgprb3, Mroh2b, Mroh5, Mrpl37, Ms4a10, Ms4a15, Ms4a18, Ms4a2, Ms4a3, Ms4a4a, Msgn1, Msto1, Msx1, Mtch2, Mx2, Mxra7, Myf6, Myh2, Myl10, Myoc, Myom3, Naca, Nae1, Nanog,
Ncr1, Nebl, Nectin1, Neil3, Nell1, Nemp2, Neurod1, Nfe2l1, Ngef, Nkx2-4, Nln, Nlrp10, Nlrp2, Nms, Noto, Npff, Npr3, Nps, Npvf, Npy5r, Nr5a2, Nrn1, Nrsn2, Nt5c1b, Nudt18,
Nudt4, Nuggc, Nxpe2, Oas2, Oas3, Obp2a, Obp2b, Ocm, Olfm3, Olfml2b, Ooep, Opn1mw, Optc, Osmr, Osr2, Otogl, Otos, Ovch2, Ovol2, P2rx3, P2ry10, P2ry14, P2ry4, Pacsin1, Padi6,
Pak1, Palld, Panx3, Pappa, Pard3, Parvb, Pate4, Pax1, Pax2, Pax4, Pcdh17, Pcsk2, Pdcd1, Pdcl2, Pde6a, Pdk4, Pemt, Pet117, Pf4, Pfn3, Pglyrp4, Phf24, Phox2a, Pi4ka, Pigr,
Pip5kl1, Pitx2, Pitx3, Pkd1l1, Pla2g12b, Pla2g2a, Pla2g2d, Pla2g2f, Pla2g4e, Pla2g4f, Pla2g7, Plac8, Pld3, Plekhg6, Plet1, Plin1, Plk2, Plod2, Plut, Pmch, Pnliprp1, Pnliprp2, Poc1a, Polr3c, Pou4f1,
Pou4f3, Ppp1r27, Prdm9, Prg2, Prg3, Prg4, Prkag1, Prkag3, Prodh2, Prps1l1, Prr27, Prr9, Prrg3, Prrt2, Prss22, Prss33, Prss38, Prss3l, Prss48, Prss54, Prune2, Psap, Psen2, Ptchd3, Ptcra,
Ptgdr2, Ptp4a1, Pwp1, R3hdml, Rab36, Rab44, Rap1gap, Rassf6, Rbm20, Rbm44, Rbm46, Rd3l, Relb, Resp18, Rfc3, Rgs13, Rgs21, Rgs4, Ripply1, Rnase13, Rnf212b, Rnf223, Rp1, Rsad2, Rtp3,
Rtp4, Rxfp4, Saa4, Sack1h, Samd7, Saxo1, Sc5d, Scgb3a2, Scnn1g, Sdr42e1, Sec61a2, Sell, Sema5b, Septin11, Septin14, Serpina11, Serpina5, Serpina7, Serpina9, Serpinb11, Serpinb12, Serpinb13, Serpinb7, Sez6, Sgk1,
Sh2d5, Sh3bp5, Shox2, Siglecl2, Skap2, Skor2, Slamf1, Slc10a1, Slc10a2, Slc11a1, Slc13a2, Slc17a3, Slc17a4, Slc17a7, Slc18a3, Slc1a6, Slc27a4, Slc28a1, Slc2a2, Slc2a3, Slc2a7, Slc30a3, Slc35g3, Slc36a2, Slc36a3,
Slc38a7, Slc39a10, Slc6a14, Slc7a13, Slc7a2, Slc7a4, Slc7a9, Slc8a2, Slc9c1, Slitrk1, Smarcal1, Smcp, Smim10l2a, Smim11, Snora62, Sntn, Sp8, Spaca1, Spaca3, Spacdr, Spata16, Spata21, Spata3, Spata31f3, Spata32,
Spem1, Sphkap, Spic, Spink1, Spmip11, Spmip9, Spocd1, Sprn, Sqle, Srms, Sry, Stat1, Stbd1, Stk17b, Stoml3, Stra8, Stx1a, Sulf2, Sult2a2, Sycp1, Syngr1, Syp, Syt4, Syt5, Syt8,
Tac4, Tatdn2, Tbata, Tbc1d21, Tbl1x, Tbpl2, Tbx10, Tbx22, Tdrkh, Tent5d, Terb1, Tex13b, Tex36, Tfap2b, Tfdp1, Tfrc, Tgm4, Tgm5, Tgm6, Tln2, Tlx1, Tm4sf19, Tm4sf4, Tm4sf5, Tm6sf1,
Tmbim4, Tmco2, Tmem174, Tmem179, Tmem200a, Tmem207, Tmem210, Tmem225, Tmem238l, Tmem252, Tmem269, Tmem38a, Tmem63b, Tmem82, Tmem95, Tmem97, Tmigd1, Tmprss11a, Tmprss4, Tmprss5, Tnfrsf11b, Tnfsf11, Tnni1, Tnp2, Tob2,
Topaz1, Tpd52, Tppp, Tpsg1, Tpte, Trat1, Trav6-7-dv9, Trbv17, Trbv3, Trim15, Trim31, Trim36, Trim40, Trim42, Trim43c, Trim60, Try5, Tshb, Tspan2, Ttll10, Tubb1, Tubb6, Tyr, Tyrp1, Ubash3a,
Ucma, Ucn3, Ucp3, Ugt1a5, Uhrf1, Ulbp1, Unc93a, Upf3b, Ush1g, Usp5, Uts2, Vax2, Vkorc1l1, Vps41, Vrtn, Vstm2b, Vwa5b2, Wdr86, Wfdc8, Wnt3a, Wsb2, Xcl1, Xcr1, Xdh, Zan,
Zbp1, Zbtb8b, Zfp64, Znrd2, Znrf3, Zp2, Zpbp, Zpbp2, Zranb3, Zrsr2-ps1, Zscan10, Zscan5b, Zyg11a
